# BA-87-NF64_0.01uM

Organism: Homo sapiens
Source: Harmonizome dataset NIBR DRUG-seq U2OS MoA Box Gene Expression Profiles
Set type: drug perturbation
Association: gene-drug perturbation associations by differential expression of gene following drug perturbation
Measurement: gene expression by RNA-seq

Dose=0.01uM, Naftopidil, alpha1D-Adrenoceptor Antagonists targeting ADRA1D (Novartis, 4418)

Increased expression (4):
- RPL32 (ribosomal protein L32)
- SRP14 (signal recognition particle 14)
- CKLF (chemokine like factor)
- RPL31 (ribosomal protein L31)

Decreased expression (4):
SACK1G, DZIP1, DGCR6L, CHD8

Link: https://pubchem.ncbi.nlm.nih.gov/compound/4418
